Gene set: CPC006 HT29 6H-BRD-K73261812-10.0
Species: Homo sapiens
Database: Enrichr library LINCS L1000 Chem Pert
Set type: genes differentially expressed after treatment with a drug or compound
Resource: https://clue.io/

Up-regulated or higher (64):
ACTB, ADCY2, ADH5, ADRA2B, AKT3, ANP32A, ARHGEF3, ARID5A, ASGR2, ASRGL1, ATF4, BRCA2, BTBD2, C2CD5, CA14, CACNG4, CBLL1, CCL25, CCR9, CDHR1, CHRNA9, COL8A2, COQ8A, CPS1, DCAF10,
DNAH9, DRD2, DYNC2LI1, EPOR, ERLIN1, FAM13B, FAM149B1, FBXO9, FOXRED2, GLP2R, GREM2, GRID2, GTSE1, GYS1, HADH, HEMK1, HK1, HLF, HSD17B11, ITPR1, JPT2, JUN, MAIP1, MIR9-1HG, MNAT1,
NOS3, OR2B2, PKLR, PPARG, RBM15B, REX1BD, RRP8, SNCA, SORBS3, STXBP2, TCERG1, TRIM13, UBQLN2, VWA7

Down-regulated or lower (22):
- ANAPC5 (anaphase promoting complex subunit 5)
- ANK2 (ankyrin 2)
- ARL1 (ARF like GTPase 1)
- ASGR1 (asialoglycoprotein receptor 1)
- BSPRY (B-box and SPRY domain containing)
- DTNA (dystrobrevin alpha)
- EED (embryonic ectoderm development)
- EML3 (EMAP like 3)
- HAVCR1 (hepatitis A virus cellular receptor 1)
- HFE (homeostatic iron regulator)
- HROB (homologous recombination factor with OB-fold)
- HSPH1 (heat shock protein family H (Hsp110) member 1)
- IGHM (immunoglobulin heavy constant mu)
- IVD (isovaleryl-CoA dehydrogenase)
- JMJD6 (jumonji domain containing 6, arginine demethylase and lysine hydroxylase)
- LHCGR (luteinizing hormone/choriogonadotropin receptor)
- MELK (maternal embryonic leucine zipper kinase)
- PHGDH (phosphoglycerate dehydrogenase)
- PPWD1 (peptidylprolyl isomerase domain and WD repeat containing 1)
- PRPF18 (pre-mRNA processing factor 18)
- RPN1 (ribophorin I)
- TUBB6 (tubulin beta 6 class V)
